Organism: Homo sapiens
Source: Harmonizome dataset CM4AI KOLF21J CRISPRi Gene Perturbation Atlas
Set type: gene perturbation
Association: gene-gene perturbation associations by differential expression of gene A following perturbation of gene B
Measurement: gene expression by RNA-seq

Increased expression (282):
ISL1, OTOP3, FGF10, IL5RA, TMEM86B, LHX4, GOLGA6L10, COX6A2, GNAT3, DOK7, FBLN7, SLC23A3, LECT2, KCNJ2, PAX6, CELA2A, C11orf96, ARHGAP36, NPSR1, LMOD2, GPX2, GFRAL, LMX1B, ITGBL1, TMEM81,
MISP3, MUC5B, FIMP1, ZBTB42, SLC25A41, COLEC10, SIX6, FAM167B, SOX7, SOX1, CARD16, RXFP1, SLC5A1, PCDHB4, MUC6, SLC16A11, UPB1, BTK, CYP2A13, SEMA6A, LIPH, SLC4A9, GJA10, CAAP1, WNT8B,
WWC3, BMP5, PTGS1, CPLX4, UBE2NL, HMX3, ETV7, AIPL1, ANKK1, UBA7, COX18, TNFSF10, SLC15A5, GFAP, TCHHL1, PROX2, HAS1, ABCG5, C1orf141, TDRD6, MS4A18, STAP1, TARP, CIMIP2A, GOLGA6L7,
GBP3, RAG1, ST6GALNAC2, PNLIPRP1, SIM1, FFAR1, PLCZ1, IFIT1B, RDH8, FCMR, SPATA22, GOLM2, MRM2, SPATA31H1, RNF228, LOC107985101, ANKRD42-DT, KIF1C-AS1, NHERF4, CIMAP1D, CD8B2, SMIM43, TUBB8B, JAML, KAT14,
HTR3C, PRDM7, MOV10L1, GOLGA6L4, IL31RA, FAM43A, NXPE1, CFAP99, PCDHB13, ZNF250, KLHL33, PCDHA3, COX7A1, SOX21, NTRK2, CIAPIN1, MSX1, NPIPB8, HAL, PGA3, ID4, MS4A13, CLDN22, CCR2, C1QL2,
PRRT1, RUNX3, NHLRC1, GPN2, NDRG1, LHX6, GFI1B, KCNF1, MEFV, PAGE4, IRGM, RANBP3L, SERPINA5, LYL1, GPKOW, COMP, SEC14L3, TEKT1, ZFP92, WFDC8, GOLGA6D, KCNK7, NIM1K, HAMP, OR56A4,
CSTA, EBLN1, UBQLNL, FATE1, C11orf91, DUOX2, PTPRCAP, KLF2, PRDM5, TEX12, UTS2R, KCNA3, ESPNL, IL27, LRRN4, PLA2G5, EOMES, SMPD3, SLC17A3, FCER1G, GOLGA8S, GOLGA8T, EIF4E1B, SERPINB4, GPR150,
NLRP14, SI, TMEM31, GPR68, SOSTDC1, IDI2, CLEC4A, CDH22, ANKDD1B, GPC3, RBBP8NL, NMBR, PTPN18, FNDC1, GH1, ANGPTL6, KRTAP8-1, AMER2, SDSL, FCN1, HEPN1, NTSR2, MAPK11, C9orf57, CARD9,
ST18, POU3F2, SP100, GRAP2, CD8A, SLC5A5, BMX, NKPD1, ST8SIA4, NACA2, APOH, ANXA2R, SESN3, KIF19, TTBK1, ALDH8A1, BPIFC, ACSM2A, NGB, DLG3, RGS2, SCPEP1, TNFRSF10B, FST, LRRC4C,
DDX4, TNFSF9, H3-3A, SAC3D1, CRTC3, R3HDM2, WFDC2, FBXL4, PALLD, PSMD1, ZIC4, CERS3, RASSF6, RPS15, RAX, AGPAT3, SMURF1, SPG21, B2M, PBLD, PUDP, SFRP2, IFT81, XYLB, GTF2F2,
SLC1A1, CMTM2, TACC1, ADAMTS6, WASHC3, RYBP, PNRC2, CREB3, PTK2, RNASEH2B, HECA, TIFA, KCNT2, ZDHHC20, PIAS1, MID2, LRRTM4, KRABD3, ERI1, DRC4, LAMC1, DYNLT1, CPSF1, CCDC136, ATP5F1A,
TRAPPC9, BAZ1A, CAT, ZNF530, MEGF9, RGS17, KLHL5

Decreased expression (116):
FAM222A, LNX1, DPRX, ADAMTS9, EGFL8, RBM46, BEST2, RBM20, AFG1L, EVI5L, ZNF395, UST, FCGBP, DUSP13B, CHD3, CTPS1, RAD51, POPDC2, TNFAIP6, CD226, SPINT4, RHOJ, SERPINA10, LOC124904542, SQOR,
HEYL, NHLH1, S100B, SPDYE17, PDE1B, PCDHA9, DDX43, CES3, PDE6A, HPCAL4, LOC122526780, IL17D, CLIC2, ALOXE3, RASL12, SFRP5, GTF2A1L, SPATA9, MT1M, CHRNA6, ART4, CDC42EP3, TICAM1, SLCO2B1, PAFAH1B2,
NOL11, GPA33, RENBP, TP73, CPTP, ZNF554, ADORA2A, SULT2B1, ZNF235, TRIM36, RANBP9, XYLT2, NUP62CL, MRC2, SLC39A10, INO80E, SLC25A43, TGIF1, TEX15, EPHA3, SLC25A35, OSBP, HSPA8, ZNF214, NDUFAB1,
CYP20A1, DHX9, MED16, H4C4, LIX1L, PFKP, ERG28, ZKSCAN3, UQCRFS1, TAOK3, IMPDH1, RBMX, FEM1A, PRMT2IP, AURKC, TLDC2, RILPL2, PET117, APELA, NT5C2, ANKRD27, NOC3L, ARL11, KLHL36, SLC11A2,
LRIF1, ASTE1, SCNN1A, TUSC3, CUL4A, CXXC4, RAB14, RPL26L1, RPN1, SPTAN1, GHRL, SAP25, GRN, HNRNPK, ZNF770, MTERF2

Set: SAMD4B
sterile alpha motif domain containing 4B.  (NCBI Entrez Gene Database, 55095)
